# RUSC1

Organism: Homo sapiens
Source: Harmonizome dataset LINCS L1000 CMAP CRISPR Knockout Consensus Signatures
Set type: gene perturbation
Association: gene-gene associations by differential expression of gene A following perturbation of gene B
Measurement: gene expression by L1000 assay

RUN and SH3 domain containing 1.  (NCBI Entrez Gene Database, 23623)

Increased expression (250):
MAP7 CA2 HPGD SERPINB5 PUF60 SPINT2 KRT17 S100P F2RL1 KLF5 DSP MARCKS CSTA SERPINB9 FZD5 EZR HOXB6 SPINK5 EGLN3 KRT1 ESRP1 FGFR1 ITGA6 HOXB7 POLG2
MMP12 SERINC5 LY6D AKR1C3 EXOC5 ENPP2 NPR3 SERPINB4 PON3 DSG1 SERPINB3 CD59 PTBP3 IGFBP4 KRT6A LORICRIN S100A7 CLDND1 FERMT1 GJA1 CRIP1 ARG1 SPRR1B IL15 INHBB
HAL NLRP2 NFATC3 PAWR CPS1 KRT14 MALL SLC7A7 S100A12 TPD52L1 KRT7 EREG IL18 SLC30A1 FA2H LCK CYB5A GPR37 NCK1 DAPK1 H2AC6 CXCL5 CCL14 EAF2 SORL1
MCL1 HACD3 AQP3 ADM CD40 BIRC3 CALML5 CXADR CST6 PKP2 EIF2S3 SCEL GAB2 TMOD3 IDE SNX11 GUCY2C TPD52 MYO1B TNFAIP2 RELB FOXG1 LY75 ABHD17B PSAT1
RAB32 ANOS1 CARMIL1 ATG3 RGCC ABLIM1 TACSTD2 FSCN1 HOPX ATG5 CDH17 ABCG1 RAB25 FGD6 SLC7A11 HSPD1 REEP5 IMPA2 CASP2 DSC1 PTH2R CANX RAB11FIP1 ATP6V1C1 S100A2
KRT16 AKR1B10 KLK7 MYRF PEX2 NPIPB3 TNS3 KLK10 UXT CTSV TXN COXFA4L2 GOLT1B TGFBR2 BMAL2 SCAMP1 HTATIP2 CEACAM6 HSPA2 E2F5 SGPP1 TANK TM4SF20 SELENOP NMD3
ALDH2 PPP4R3A GRB14 AZIN1 SCGB1D2 SLC1A1 CBX1 PAPSS1 TRAM1 RUNX3 KLK6 CA12 GNA13 CPOX DSG3 GSTP1 SELENOT AGR2 AOPEP SPAG1 LGR4 SRSF1 F13A1 PRKCH CDH3
GSTA1 SLC16A1 SLC3A2 USP7 RHOF MRPS16 MAPKAPK5-AS1 KRT2 GPM6B KPNA4 TAF9B MS4A1 CD1E RASSF2 FLNB CDC50A SET FZD7 ARNT2 CALB1 KLF6 ADAM28 C8orf33 TBL1XR1 C1QB
KRT6B RESF1 RIOK3 FNDC3B TYRP1 B4GALT4 GABRA5 KYNU GZMA SLC39A8 PAQR6 STK17B CDA TFF3 MPO NUP62CL SGMS1 DNAJC10 DSC2 SSR3 ANO10 PSMD10 GNAI3 TTK SLC39A9
KLF13 PPFIBP2 SRP72 HOXC6 NCF2 PODXL GALNT3 CD163 EIF4G1 UBXN7 HSPA6 RFTN1 UPK1B KLK8 SPRR1A EDNRB YBX3 COL8A1 RGS13 ARL14 ALDH5A1 DDIT4 LANCL1 MYB RHOH

Decreased expression (250):
GNAS, TIMM22, SERPINF1, PROM1, FHL1, MEIS2, NIBAN1, PDLIM3, PPP1R1A, AZGP1, GAPDH, CFB, TMEM158, LYZ, CHRDL1, LGALS3BP, PTN, DES, RTN2, PDGFRL, SVIL, KCNS3, APOD, TMT1A, SORBS1,
SRPX, GSDME, A2M, GPNMB, PEG3, GAS1, AGT, KCNJ16, TIMP3, POLR2D, MXRA7, CCL20, ECM1, NSDHL, RELN, LCN2, MT1E, MGP, DYNLL1, ELK3, ZCCHC24, PRUNE2, LCP1, XYLT1, IGFBP5,
KLF2, GSTM3, CDH2, ASPN, ITM2A, GPX3, NHS, F3, CD74, NCAM1, PLD3, EEF1A2, DCN, CD320, REEP1, MBD1, IFITM3, PLA2G2A, GEM, CITED1, NPY, PLAT, SCG5, NME4, C3,
ELOVL2, SMTN, CFI, ZFPM2, SLC5A6, LRP1, APOC2, G0S2, SYNM, GOLGA8A, PLIN1, TUBA1A, SOX11, SPOCK1, PCP4, ADH1B, TLE2, SEZ6L2, ADIPOQ, SAMD4A, CNN1, TENT5A, OBSL1, FASN, KLHDC10,
RGS1, CPE, SFXN3, TFPI2, THBS4, SOBP, EXOSC4, TIMP1, PRKAR2B, AFP, ZNF91, PDGFRA, ENPP1, TNNT1, PABPC4, REG1A, BEX1, ZNF512B, KLHL21, SERPINA1, SPON2, GUSB, FMO2, PDE4DIP, PLEKHO1,
RGS5, TBC1D16, PLN, CEBPA, ZCCHC14, SH2B3, PEG10, PTPRD, ATP5F1E, FBLN1, RPRD2, KCND3, SPARC, DENND2B, GYG1, KANK1, SORBS2, GPC3, TIMP4, DPT, LRRC17, SSPN, PDLIM7, FILIP1L, PIEZO1,
ALDH1A3, AMPH, PDZRN3, ARMCX1, PENK, ANGPTL2, UCP2, CES1, CHN2, OAS1, PDE8B, IDH2, ACTN2, MYOC, FLNC, NDUFAF3, NUP85, APOB, GPRASP1, IPO13, MX1, GRIA2, NPY1R, CTNNBL1, NR2F1,
FAXDC2, MT1F, MX2, DDR2, ATP6V0E2, TLE5, BAMBI, AOC3, LGALS1, RGS4, TENM3, SOD3, LPAR6, ATP2A2, CHI3L1, ANKRD10, PCOLCE, SLC25A14, COL9A3, PHC2, RNF144A, RNF128, RGL1, UQCR11, SERPINA5,
ZEB1, ATP1A2, PDLIM5, EFR3A, LOC283683, ITGA7, VAV3, MYL11, USP13, ACADVL, AKAP12, MTMR1, SLC22A17, EDNRA, CSNK1G2, NID1, NES, ACVR1, NELL1, SYNE1, DMBT1, CSDE1, PDE4A, ATP13A1, STK10,
LY6E, GUCY1A1, TNC, ADGRA3, VWA5A, CAND2, MDK, SHOX2, ABHD17A, IFIT1, SMYD3, NKX2-2, ABHD11, SAFB2, BLM, DDX56, SSR4, NUPR1, SORT1, BPIFA1, CAMK2B, TMEM255A, SLC24A3, CKM, CLDN3

Link: https://ncbi.nlm.nih.gov/gene/23623
